Set: ricinine-5725
Species: Homo sapiens
Database: Harmonizome dataset CMAP Signatures of Differentially Expressed Genes for Small Molecules
Set type: small molecule perturbation
Association: gene-small molecule associations by differential expression of gene following small molecule perturbation
Measurement: gene expression by microarray

Increased expression (100):
- AAGAB (alpha and gamma adaptin binding protein)
- ABCG1 (ATP binding cassette subfamily G member 1)
- ABHD8 (abhydrolase domain containing 8)
- ACTA1 (actin alpha 1, skeletal muscle)
- ACVR1B (activin A receptor type 1B)
- AKAP8L (A-kinase anchoring protein 8 like)
- ANGPTL2 (angiopoietin like 2)
- APC (APC regulator of Wnt signaling pathway)
- ASTN1 (astrotactin 1)
- ATF7IP (activating transcription factor 7 interacting protein)
- BAGE (B melanoma antigen)
- C14orf93 (chromosome 14 open reading frame 93)
- C2CD2L (C2CD2 like)
- CASP10 (caspase 10)
- CCL27 (C-C motif chemokine ligand 27)
- CCNK (cyclin K)
- CD1A (CD1a molecule)
- CDC25C (cell division cycle 25C)
- CFTR (CF transmembrane conductance regulator)
- CHRNA9 (cholinergic receptor nicotinic alpha 9 subunit)
- CLTC (clathrin heavy chain)
- CNOT9 (CCR4-NOT transcription complex subunit 9)
- COL10A1 (collagen type X alpha 1 chain)
- CORO1A (coronin 1A)
- CPB2 (carboxypeptidase B2)
- CST4 (cystatin S)
- CYP1A1 (cytochrome P450 family 1 subfamily A member 1)
- CYP1B1 (cytochrome P450 family 1 subfamily B member 1)
- CYP2A6 (cytochrome P450 family 2 subfamily A member 6)
- DCAKD (dephospho-CoA kinase domain containing)
- DENND2A (DENN domain containing 2A)
- DMC1 (DNA meiotic recombinase 1)
- DZIP1 (DAZ interacting zinc finger protein 1)
- ECE1 (endothelin converting enzyme 1)
- EDA (ectodysplasin A)
- FGFR2 (fibroblast growth factor receptor 2)
- GOLGA8A (golgin A8 family member A)
- GPM6A (glycoprotein M6A)
- GPR68 (G protein-coupled receptor 68)
- GRM7 (glutamate metabotropic receptor 7)
- GRTP1 (growth hormone regulated TBC protein 1)
- GSTA3 (glutathione S-transferase alpha 3)
- H2AJ (H2A.J histone)
- H4C6 (H4 clustered histone 6)
- HHLA1 (HHLA1 neighbor of OC90)
- HNRNPA3P1 (heterogeneous nuclear ribonucleoprotein A3 pseudogene 1)
- HTR1B (5-hydroxytryptamine receptor 1B)
- HUS1 (HUS1 checkpoint clamp component)
- IFT38 (intraflagellar transport 38)
- ING4 (inhibitor of growth family member 4)
- KDM8 (lysine demethylase 8 (putative))
- KLF4 (KLF transcription factor 4)
- KLRC3 (killer cell lectin like receptor C3)
- KRT34 (keratin 34)
- LDHC (lactate dehydrogenase C)
- MAPK8IP1 (mitogen-activated protein kinase 8 interacting protein 1)
- MBD2 (methyl-CpG binding domain protein 2)
- MCOLN3 (mucolipin TRP cation channel 3)
- MINK1 (misshapen like kinase 1)
- MLLT3 (MLLT3 super elongation complex subunit)
- MRPL20 (mitochondrial ribosomal protein L20)
- MTMR8 (myotubularin related protein 8)
- N4BP1 (NEDD4 binding protein 1)
- NDUFA5 (NADH:ubiquinone oxidoreductase subunit A5)
- NEK3 (NIMA related kinase 3)
- NPC1 (NPC intracellular cholesterol transporter 1)
- NPHP1 (nephrocystin 1)
- NPIPB3 (nuclear pore complex interacting protein family member B3)
- NPTX1 (neuronal pentraxin 1)
- NR4A2 (nuclear receptor subfamily 4 group A member 2)
- PAFAH2 (platelet activating factor acetylhydrolase 2)
- PDE12 (phosphodiesterase 12)
- PDE4D (phosphodiesterase 4D)
- PIGQ (phosphatidylinositol glycan anchor biosynthesis class Q)
- PKD1L1-AS1 (PKD1L1 antisense RNA 1)
- RABEP1 (rabaptin, RAB GTPase binding effector protein 1)
- RASSF4 (Ras association domain family member 4)
- RB1 (RB transcriptional corepressor 1)
- RBM12B (RNA binding motif protein 12B)
- RETN (resistin)
- RRN3P1 (RRN3 pseudogene 1)
- SEMA3B (semaphorin 3B)
- SLC2A1 (solute carrier family 2 member 1)
- SP1 (Sp1 transcription factor)
- SRPK2 (SRSF protein kinase 2)
- TADA3 (transcriptional adaptor 3)
- TBX2 (T-box transcription factor 2)
- TMPRSS2 (transmembrane serine protease 2)
- TMT1A (thiol methyltransferase 1A)
- TNKS (tankyrase)
- TRMT9B (tRNA methyltransferase 9B (putative))
- TTC39A (tetratricopeptide repeat domain 39A)
- VWA5A (von Willebrand factor A domain containing 5A)
- XDH (xanthine dehydrogenase)
- YIPF2 (Yip1 domain family member 2)
- ZFP36L2 (ZFP36 like 2 zinc finger CCCH-type)
- ZFP64 (ZFP64 zinc finger protein)
- ZNF639 (zinc finger protein 639)
- ZNF702P (zinc finger protein 702, pseudogene)
- ZSCAN18 (zinc finger and SCAN domain containing 18)

Decreased expression (100):
ABCA7, ACTR3B, ADTRP, AFAP1, AMDHD2, ANKRD36, B3GALT4, CA8, CBX4, CCDC186, CCNJL, CCT6B, CDK3, CDKN1A, CHRNA10, CHST8, CIDEC, CINP, CISH, CLN6, CNGB3, CORT, CREB5, CYP17A1, DYRK3,
EFNB1, ESM1, FARP2, FBXO2, FGL1, FUZ, GFPT2, GLB1L, GLCE, GNB1L, GNG3, GPR3, GPX2, GRAMD1C, GTF2A1, H2BC11, H2BC14, HERC5, HOOK1, HROB, HSD17B8, KATNIP, KLC2, KLF3, KRT31,
LIFR, LIPG, LPAR3, LRFN4, MACO1, MAGEB2, MAGEF1, MAGEH1, MILR1, MTA2, MVD, NOD1, NOTCH1, NPM3, OLFML2A, OTUD3, PARD6A, PCDHGB5, PLD3, PMPCA, PPP2R3B, RAB3IL1, RAC3, RAD54L2, RNF122,
RNF125, RTL10, SETBP1, SH3TC2, SHPK, SLC12A8, SLC46A3, STK16, SULT4A1, TCEAL2, TEDC2, TENM1, TFF2, TINAGL1, TRAF2, TRAPPC6A, TRPC4AP, TUBA3C, TUBG2, UGT8, VN1R1, VWA1, ZFHX2, ZNF137P, ZNF629
